# BRD-A39193201

Organism: Homo sapiens
Source: Harmonizome dataset LINCS L1000 CMAP Chemical Perturbation Consensus Signatures
Set type: small molecule perturbation
Association: gene-small molecule associations by differential expression of gene following small molecule perturbation
Measurement: gene expression by L1000 assay

Increased expression (159):
NOSIP, BLCAP, ACOT7, FAM53C, CCNA1, TOR1B, SLC46A3, CHCHD7, SDF2, PPFIA3, SPINK4, FOXO4, KPNA2, BSCL2, FASTKD5, IP6K2, NARF, PEBP1, LIN37, ATP5IF1, CREG1, SARAF, MGST3, RPS6KA2, RAB3A,
HDAC1, CDKN2D, GALNS, EIF4EBP2, DCXR, CDC25C, ATP6AP1, PPP1CC, RBMXL2, WRAP73, ATOH1, ZNF394, TRAFD1, RADX, CAND2, SNAP29, SNIP1, CCNT1, VAMP3, HAGH, KATNA1, WDR47, OSER1, SLC25A28, PCSK1N,
SLC31A1, RAP1GAP, ZDHHC3, TBPL1, TMEM9B, ARL6IP1, SEPTIN6, AAMDC, RPS6KA1, SMPD1, EMC3, MKRN1, CDK5, NAT1, OAZ2, PPP2R5A, ZFP36L2, PLA2G15, IFT20, ATP6V1A, FKBPL, AK1, POU3F1, OSBP, SYP,
TDRD7, AKR1A1, COX4I1, TRIM36, ATP6AP2, SCAMP2, DPYSL4, CTH, SYK, NAALAD2, LRRFIP2, CDC40, LMAN2, WDCP, FZR1, RAB4B, EIF4A3, NDUFB11, APMAP, VPS33A, CNNM4, RALA, KLHL24, SNX11, MAX,
KLHDC10, TUBB4A, SAP30L, CDK11A, MARCHF2, TERF2IP, SIRT2, NANS, ZNF211, SMPDL3B, PIK3R3, TNNI3, APLP1, CTSW, KIF20A, CENPO, RUNDC3A, GLE1, MAP1LC3B, RND1, TTK, FBXO3, GCC1, CADM3, SORT1,
VCPIP1, PCYOX1L, BRAP, CEBPA, CDS1, LIN7B, OLFM1, MEP1A, PHGDH, GID8, WIPI2, HACD2, CDC23, YPEL1, SUMO1, TM7SF2, YIPF1, RMC1, ZNF468, HEXIM1, TXNIP, SNRNP25, VAMP1, NEUROG3, GRN,
ING1, PINLYP, HLA-G, PCSK1, MPC1, ATP5F1B, CASP3, SPAG5, RAD9A

Decreased expression (176):
FHL2, MYC, EPHA2, SFN, ELK3, SMAD3, FOSL1, IGF1R, JADE2, TSR1, WDR43, PUM3, IER3, ZNHIT6, PHLDA1, CYREN, TMEM185B, SINHCAF, FAM86B1, RRS1, S100A2, DARS1, PTPN12, CCN2, PUS1,
WDR12, TSKU, AXL, ZNF33B, SYNJ2, DKK1, ZNF239, FOXN3-AS2, WDR74, TLCD3A, NOL6, PUS7, ALDH3A1, SMAGP, ATIC, NEDD4, REXO2, KHNYN, NEMF, NOC3L, GPRC5A, NSMAF, RAD50, ABCE1, CST1,
DDX19A, ZNF512B, EEF2KMT, GSDME, RIPOR1, PFAS, TRAF3, BCAR3, SNRPE, ANXA1, URB1, BYSL, WIPF1, POLR1E, TRIM29, SMYD5, PPRC1, DUSP5, IL27RA, TGFB1I1, MUS81, DCHS2, STATH, B4GALT6, PALB2,
PLAU, NAT10, LAMA5, GCFC2, INPP1, IRAK1, SNUPN, MICALL1, POLR3E, KCNN4, MGAT2, CUL4A, MRTO4, DAB1, BHLHE40, PTPN9, PXN, SEH1L, SNAPC5, ADORA2B, TIMM9, NOP14, LAMB3, ARAP3, PPIF,
COA4, IL5RA, FEZ2, GJB3, ARF6, NLE1, NCF2, BICC1, UPK1B, SYDE1, DCTD, GTF3C2, TSEN2, SERPINE1, IL13, GPR87, NOTCH3, MET, DDX47, MAP4K5, BAG2, TRIP6, REV1, ADSS2, WEE1,
SLC35F2, DVL1, PPP4R1, SPATS2L, IL5, TRIO, NEIL1, WDR3, POLI, DPH2, KEAP1, HTR5A, PLIN2, TMEM43, ALDH1A3, PTPN3, TM4SF1, SMYD2, HES1, CST4, VRK2, UTP25, SREK1, CCDC91, WSCD2,
TNFRSF12A, JRKL, SRBD1, DNAJC17, ATF1, RRP7A, ETV4, KRT8, TRIOBP, TRAF1, DNAAF2, LOXL2, MLH3, FAM86C1P, CTPS1, GNL3, EXOSC2, NCOR2, TRIM44, PCNX1, U2SURP, KRT5, SEMA7A, IGFBP4, UBE2E3,
METTL1
